Organism: Homo sapiens
Source: Enrichr library LINCS L1000 Chem Pert Consensus Sigs
Set type: genes differentially expressed after treatment with a drug or compound
Resource: https://maayanlab.cloud/sigcom-lincs/#/Download

Up-regulated or higher (245):
ABCG2, ABHD6, ACAT2, ACKR3, ADAMTS1, ADGRG6, AGO2, AGTR1, AHNAK, AK4, AKAP12, AKR7A2, ALCAM, ALDH3B2, ANO1, ANOS1, ANXA6, APOA1, APOC1, ARHGEF3, ARMCX6, ASCL1, ATP8B1, BCHE, BCL11B,
BCL2A1, BHLHE41, BMP6, BST2, C1QBP, CA2, CALML5, CAMK2N1, CANX, CBR3, CCDC86, CCNB1IP1, CCR7, CD36, CD53, CD99, CDC25A, CDC42, CDC42EP4, CDC42SE1, CDH5, CGA, CGRRF1, CHPT1, CITED1,
CLEC1A, CLTB, CLU, COG7, COL4A2, CORO1A, COXFA4L2, CPVL, CRABP1, CRIP1, CRYL1, CSRP2, CXCL12, CYP1A2, DCTPP1, DDX21, DIAPH2, DIO2, DNAJA3, DNAJC1, DNASE1L3, DNM1L, DSG1, EEF1D, EGLN3,
EGR2, ENO2, ENOPH1, ERGIC2, F13A1, F2R, F2RL1, FABP4, FABP5, FABP7, FAM162A, FASN, FBL, FCGBP, FGFR1, FHL1, FLNB, FLT3, FNBP1L, FOXF1, FXYD6, GAL, GAPDH, GAS2, GCH1,
GNB2, GPC3, GPM6B, GPRC5B, GUCY1A1, HBB, HERC5, HEY1, HILPDA, HMOX2, HOPX, HPGD, HS3ST1, HYOU1, IGFBP4, IL32, IL6R, IL6ST, INPP4B, IQGAP2, JAM2, KCNE4, KCNN2, KLF2, LAMP5,
LAPTM5, LIPG, LRIG1, LRP4, LTF, LY86, MAGED2, MAPT, MATN2, MFAP2, MGST2, MIA, MRPS35, MRTO4, MS4A4A, MSMO1, MSN, MT1X, MTTP, MUC5AC, MYBPC1, NAA15, NANOG, NCAPD3, NEFH,
NES, NFIB, NKX3-1, NPIPB3, NPM1, NPY1R, NR3C1, NRN1, NTRK2, NUDT9, OLFM1, OXTR, PACSIN3, PBX3, PDLIM3, PEBP1, PGF, PIP, PIP4K2A, PITPNC1, PLA2G2A, PLAC8, PLIN2, PLOD2, PLP1,
PLXNA2, PMP2, PQBP1, PRPF19, PRR11, PTPRZ1, PUF60, PWP1, RAPGEF5, RBM26, RBMX, RBP1, REEP1, RESF1, RHOA, RIOX2, RNF125, RNF138, RNF144A, RPL36, RSL1D1, SACS, SCG2, SCML1, SCP2,
SCRG1, SELE, SELL, SEMA6A, SERPINA3, SERPINB5, SINHCAF, SLC26A3, SLC39A14, SLC5A6, SLCO1B3, SLN, SORBS3, SORL1, SOX11, SPARCL1, SPHK1, SPINK5, SRPX, ST3GAL6, STX12, TBX2, TCF7, TCIM, TFAP2C,
TFF1, TFF2, TFF3, THBD, TIAM1, TIMM9, TMEM100, TNC, TNIK, TRIM36, TYRP1, UGT2B28, UPP1, WDR43, WWTR1, ZBTB35, ZFP36L2, ZNF274, ZNF593, ZNF721

Down-regulated or lower (249):
ABCC10, ABHD4, ABL1, ADARB1, AKR1B1, AKR1C1, AKR1C3, ALDH1A1, ALDH3B1, ALOX5, AMIGO2, AMOTL2, AMT, ANPEP, ANXA11, APBB2, APOL1, ARID5B, ASNS, ASS1, AUTS2, AVPI1, BAMBI, BASP1, BAZ2B,
BIK, BLNK, BTG1, CAST, CCDC92, CCL20, CCN1, CCN2, CD46, CD55, CD70, CD74, CD9, CDC42EP3, CDK5RAP3, CEACAM5, CEACAM6, CFB, CFI, CHAC1, CHMP5, CITED2, CKB, CLC, CLIP3,
COCH, COL1A2, COL5A2, COL9A2, COMP, CPM, CRISP3, CRYM, CSNK1E, CST7, CTIF, CTSH, CTSZ, CXCL1, CXCL8, CYFIP2, CYP4B1, DACH1, DDAH1, DEFA4, DGCR2, DLC1, DNAJB2, DUSP6, DYNC1LI2,
EFHC1, EGR1, EIF1AY, ELANE, ELF3, ENAH, ENPP4, EPHX1, EYA2, FAM117A, FBLN1, FHOD3, FOLR1, FUT8, G0S2, G6PD, GADD45A, GALC, GAS6, GATA2, GGA1, GGH, GLS, GPNMB, GPRC5A,
GSAP, GSDMB, HDC, HERPUD1, HMGN3, HPSE, HSPA2, IARS2, ID1, IDO1, IFITM1, IFITM2, IFITM3, IFNG, IGF2BP3, IGFBP5, INHBA, IPO13, IRS1, JCHAIN, KANK2, KCNS3, KDM5D, KRT19, LCN2,
LGALS3, LIMCH1, LPAR6, LSR, LSS, LYN, MANSC1, MECOM, MET, METRN, MRPS16, MXRA7, MZB1, NPTN, NT5E, NUDT3, OLFM4, ORAI3, PAM, PAX5, PCNA, PDE4A, PDGFC, PDZD8, PDZK1IP1,
PFKM, PGAP3, PKM, PLCB4, PLS3, PLXNB2, POLR2L, POU2AF1, PPL, PRAME, PRG2, PRKAR1A, PRKD3, PROM1, PRTN3, PTP4A1, PXN, QPCT, QSOX1, RAB11FIP2, RAB21, RARRES1, RARRES2, RBP4, REG1A,
RGCC, RHOBTB3, RND3, RPS4Y1, RTN4, RUBCNL, S100A2, S100P, SCGB2A1, SCNN1A, SCPEP1, SECISBP2L, SEMA3A, SEMA3C, SERPINA1, SERPING1, SERPINI1, SGPP1, SIK1, SLC34A2, SLC38A1, SLC7A5, SLPI, SORBS2, SPINK1,
SPRR3, SPRY1, SPRY2, SSBP2, ST6GALNAC2, STC1, STIMATE, STK26, STK38, SUN1, SUPV3L1, SVIL, SWAP70, TALDO1, TARBP1, TAX1BP3, TBC1D31, TBCB, TCF4, TCL1A, TESK1, TFPI2, TGFA, TGFBI, TGIF1,
TMEM158, TMEM184B, TMPRSS3, TOB1, TOB2, TPCN1, TPSAB1, TPSB2, TRAF5, TRIB3, TRIM22, TRIOBP, TSPAN4, TUBA4A, TUG1, TXNIP, UCHL1, VTCN1, WIF1, WNK1, XCL1, YPEL1, ZDHHC11, ZSWIM8

Gene set: Piketoprofen
